LJP007 A549 24H-AZD4547-10
Homo sapiens, Enrichr library LINCS L1000 Chem Pert

Set type: genes differentially expressed after treatment with a drug or compound
Resource: https://clue.io/

Up-regulated or higher (23):
IRS2, TSC22D3, FBN2, PSMB8, LPIN1, LMO3, PRUNE2, EBP, LDLR, SLC2A6, NRN1, ENPP4, HMGCR, SCD, SCRG1, INSIG1, ALDOC, FDFT1, PENK, PLCB4, ACKR3, MSMO1, LMBRD1

Down-regulated or lower (9):
COL3A1, COL5A2, GUSBP11, ID1, MAP4K4, MCM7, PMP22, RGS2, RPS5
